Organism: Homo sapiens
Source: Enrichr library LINCS L1000 Chem Pert
Set type: genes differentially expressed after treatment with a drug or compound
Resource: https://clue.io/

Up-regulated or higher (112):
DGCR11 BBX KIF18B CASC3 PHGDH CAPN10 FLJ42627 EN1 CALU CPD ARHGEF3 NOX4 ARFGAP1 PTK2B PID1 C5 FBXL12 UBE2C COMMD4 IFNGR1 KLHL26 CTF1 ECD PAX4 HSD17B11
PPP1R17 EDA PKP3 UBE3B HSPH1 LOXL1 HDGFL3 VWA7 PTMA TANK RHOV BIRC2 TG AASS NRL CCL25 PTN TLCD3A CD44 NOTCH1 ATP5F1D REG1CP CACYBP LAP3 BATF
DTL HSP90B1 CDV3 EPOR GTF2H3 MELK NKAPD1 ATP6V0A1 HIGD2A BSPRY ZNF586 DERA ADCY2 KLF3-AS1 PLCE1 HOMER2 HNF4G AK2 HEMK1 AGO2 COL1A1 ITPR1 RNGTT HIGD1B ARHGAP33
AP2S1 DSG2 CDKL3 CLASP2 DCAF11 DICER1 CEP76 IFT122 CRAT GAPDH KRT10 GTPBP1 GABBR2 ARHGAP35 FBXO9 CFH FZD9 C2CD2L ADH5 CORO1A NREP GUCY1B1 SMC1A ATP6V0E1 TBC1D1
ADCYAP1 PDGFRA CALCRL COPZ2 GUCY1B2 FOXC2 TRIM13 UTP14A ABCA4 GTF2H2B NPY CSF3R

Down-regulated or lower (90):
AICDA AKTIP ALDH6A1 ALDH9A1 ALDOA ALX4 ANO3 API5 APPBP2 ARHGAP25 ASAH1 ASS1 ATG3 ATP5MJ ATP6V0E1 ATP6V1D ATP9A ATXN7L1 B4GALT7 BABAM2 BBLN BECN1 BID BLMH CACNA1I
CACNB1 CALM1 CCL5 CCR1 CCT8 CD84 CD8B CDC40 CDC42BPA CHRD CISD1 CLEC1B CLEC7A COPB2 COPE CPNE6 CTSD CYP2A7 CYP3A43 DDX3X DHRS9 DKK3 DNASE1L1 DPP6 DUSP7
DYNLL1 EGFR ENY2 EPRS1 ESS2 EVA1B FAM162A FKBP4 FKBP8 FMO2 FOXN1 FRMD8 GAD1 GFER GNL3L GNRHR GTF2E2 HAND2 HOXD10 HTR3A KDSR LAMB4 LPGAT1 MAPKAPK2 NALF2
NFIB NOP14-AS1 NUS1P3 OPLAH PDE4DIP PLSCR1 POP4 RALA RECK RNMT RTN2 STAT5B TMCO1 TMT1A TWF2

Gene list: CPC014 HA1E 6H-t5323840-10.0
